KIF3B
Homo sapiens, Enrichr library LINCS L1000 CRISPR KO Consensus Sigs

Set type: genes differentially expressed after knockdown, knockout, mutation or overexpression of the named gene
Resource: https://maayanlab.cloud/sigcom-lincs/#/Download

Up-regulated or higher (246):
MCTP1, YPEL5, ASRGL1, ANPEP, RSL1D1, XPNPEP1, MAPK6, IFRD2, GJA1, OXTR, RESF1, EREG, JUP, CNN2, S100A8, CLTB, MANSC1, CLIC4, DNAJC15, ALCAM, OAT, AMDHD2, KRT23, TRPS1, NSA2,
SCGB2A1, CHST15, DEFB1, SLC25A46, LITAF, MFAP3L, DHX32, MFSD1, TIMM22, SLC2A5, LXN, GLIPR1, KCNN4, SCYL3, MT1E, TIMP2, LCN2, RPA3, SH3YL1, BIK, ELANE, IFI30, SIRPA, HTRA1, MVP,
INTS13, BEX3, CYB5R1, NEU1, PPP1R15A, NUPR1, MNDA, SLC25A13, NAB1, CTNND1, CD59, SHOC2, SH3TC1, SOX9, HNMT, PON2, ME2, FST, LBP, ANXA3, MLLT11, ABHD4, POPDC3, ARG1, DDX21,
HSPH1, NAT1, CDCA4, MXI1, KRT14, ANXA1, UCHL1, TUBA4A, SST, NRBF2, DSE, CYCS, POLD4, CXCL12, CRP, AQP9, VAMP8, FCN1, STAT3, WBP1L, SGK1, DDX42, DNASE2, ADD3, RRAGD,
KLK7, BST1, KCTD12, CKS2, KRT81, MGAM, KLK10, CCDC92, EFEMP1, LST1, GLRX, MT1HL1, VTCN1, RPP38, LY96, SH3BGRL, FZD6, DAD1, CA2, MT1G, CHI3L1, CYP1B1, LAT2, PLOD2, MEIS2,
TLR1, LEPR, TNFSF10, BASP1, RGS4, IFI6, YIPF5, HEXB, PLK2, ITGB1BP1, CAST, CYBB, OPTN, KLK6, GDI2, LYN, MYO6, LIMK2, SERPINB2, PDLIM4, SCGB1D2, QDPR, MCUB, DNM1L, KLK11,
STC2, BAMBI, EIF2S3, CD14, PLK1, SLC4A4, VNN2, TCN1, ADAMDEC1, S100A12, MSRB2, F2RL1, GABRP, PADI2, HMGCS2, C1GALT1, EVI2A, UFM1, RIPK2, LEPROT, ABI1, PF4, COX7A2L, NSG1, TSPO,
MT1H, PLAUR, PDCD4, RUNX1, TM4SF4, IFIT3, TUFT1, SUPV3L1, GRN, PYCARD, GLRX3, CTSS, KLK5, SHTN1, ERBIN, CXCL8, ASNSD1, COL8A1, MICB, E2F2, HIGD1A, RAB32, UROS, SLC31A2, GALNT3,
MAP1LC3B, GAPDH, UBE2E3, MYL6B, BTG1, ENC1, SLC1A1, SGMS1, CSTA, GALNT1, PERP, GSTO1, ALDH2, HSPA2, SLC16A1, CYBA, MT1F, GSTP1, FPR1, MUC16, VNN1, JCHAIN, TMPRSS3, TPD52, TMC5,
NT5E, MAFB, PROM1, KRCC1, SERPINB1, MYOF, LRIG1, S100A9, PON3, MBP, COL11A1, ARL4C, PKP2, NDUFB5, CRABP1, B3GNT2, SIGLEC15, CTSV, KRAS, PPBP, SLC12A2

Down-regulated or lower (245):
A2M, ABCA3, ACADVL, ACKR1, ADARB1, ADCY1, ADGRE5, ADGRF5, ADGRG2, ADH1B, AEBP1, AGR2, AKAP12, AKT1, ALDH1A2, AMIGO2, ANKRD10, ANOS1, AOC3, APLP2, APOD, APOLD1, AQP1, ARHGAP29, ARHGEF40,
ASS1, AXL, BCAP31, BEX1, BTBD3, C1S, CACNA1D, CACNA2D2, CADPS2, CASP10, CCDC88A, CCN1, CCN2, CCR7, CD200, CD83, CDC7, CDKN2C, CEACAM5, CES1, CHERP, CKB, CNN3, COL14A1, COL15A1,
COL6A1, COL6A2, COL6A3, COL9A3, COLEC12, CPA3, CPB1, CRH, CRYBG1, CXCL14, CYP26B1, DCHS1, DCLK1, DDAH1, DENND2D, DHRS11, DHRS2, DKC1, DLC1, DLD, DLK1, DNAJC12, DUSP2, DUSP5, EDNRA,
EGFL6, EGR2, EMP2, ENPP1, EPS8, ERBB2, F8, FAM13A, FAM50A, FANCL, FASN, FBLN1, FBLN5, FBP1, FGFR1, FMR1, FSTL1, FUBP1, G6PD, GABRE, GALNT11, GALNT12, GDI1, GNAS, HAUS7,
HIRA, HMG20B, HMGB1, HMGB3, HOPX, HOXC10, IGFBP5, IL2RG, IRAK1, ISLR, ISOC1, ITM2A, JAM3, KANK2, KCNJ16, KCNN2, KDM5D, KIF20A, KRT17, KRT19, LAMA5, LAMB1, LAMP3, LDB2, LEF1,
LIMCH1, LMNB1, LMO3, LPCAT1, LPL, MAGEA12, MAGEA3, MAGEA6, MAGED1, MAN1C1, MAOA, MAOB, MATN2, MELK, MEOX2, MFHAS1, MGP, MIS18BP1, MMP3, MOXD1, MSMB, MXRA5, MYH11, NCAM1, NDNF,
NEFH, NELFCD, NELL2, NETO2, NID1, NKX2-1, NOTCH2, NPTX1, NPTX2, NR2F1, NRN1, NSDHL, OLFM1, OS9, OTUD3, PAN2, PARM1, PBX1, PCOLCE, PCP4, PCSK1, PCSK5, PDGFC, PLA2G2A, PLIN2,
PLPP1, PLXNA3, PNISR, PODXL, POLG2, PPARG, PRKDC, PRSS21, PTN, RAB31, RAD23B, RAMP1, RARRES2, RASA4, RBM6, RBP4, RERE, RET, RFTN1, RPH3AL, RPS4Y1, RRBP1, S100A2, SCNN1A, SCUBE2,
SEMA4C, SERPINA5, SFTPA2, SFTPB, SFTPC, SFTPD, SIDT2, SLC24A3, SLC27A3, SLC2A4RG, SLC6A8, SOBP, SPARC, SPARCL1, SPG7, SPRED2, SRGAP2, SSBP2, STC1, SYT1, TBL1X, TBX3, TCAF1, TCF4, TCIM,
TGM2, TIMP3, TKTL1, TMEM158, TMEM176B, TNS1, TPSAB1, TPSB2, TSPAN12, TSPAN7, TTC39A, TUBB2B, TUBB6, UBR4, VAMP1, VCL, WFDC1, WIF1, ZFPM2, ZNF185
